Organism: Mus musculus
Source: Enrichr library RNAseq Automatic GEO Signatures Mouse
Set type: genes differentially expressed between conditions of a GEO RNA-seq study

Up-regulated or higher (250):
Abracl, Acot7, Akr1b1, Aldoa, Alox8, Anapc5, Anp32e, Anxa1, Ap1s1, Apoe, Arhgdia, Arl2, Atox1, Atp5mc2, Atp5mf, Atp5po, Atrn, Bag1, Bbip1, Bcap31, Bloc1s1, Bnip3, Bola2, Bsg, Btf3,
C920009B18Rik, Capg, Capns1, Cct7, Cct8, Cdc123, Cetn2, Cfdp1, Chchd1, Cibar1, Copg1, Cops6, Copz1, Cox6c, Cox7a2l, Cox7b, Coxfa4, Cpe, Scp2, Cuedc2, Cuta, Cyb5r3, D8Ertd738e, Ddah1, Ddb1,
Ddx1, Ddx46, Decr1, Dgcr6, Dhps, Dhx9, Diaph3, Dnah14, Dnai3, Dnajc19, Dnajc2, Dnlz, Dph3, Drap1, Drg2, Dynll2, Eci1, Efemp2, Eno1, Ercc1, Esd, Etv4, Exosc2, Fam187b, Fbl,
Fhl1, Flna, Fundc2, Fus, Fuz, Fxyd5, Gapdh, Gbe1, Gcat, Get3, Ghdc, Gm10053, Cycs, Gm10177, GM10801, Gm14322, GM20678, Gm2810, Gm43578, Gm5844, Gm6166, Gm6710, Gm773, Gm9320, GM9817, Gnb1,
Gpaa1, Gpx1, Gpx4, Guk1, Hars1, Haus1, Higd1a, Hmgn1, Hmgn3, Hnrnpa1, Hnrnpa3, Hnrnph2, Hsp90aa1, Ilf2, Itch, Itgb1, Jmjd8, Khdrbs1, Lars2, Ldha, Lgals1, Lmf2, Lsm5, Lsm7, Lyar,
Man2b1, Maoa, Mcts1, Me2, Med23, Metap2, Micos13, Mif, Mrpl54, Mrps11, Mrps18c, Mrps24, Msln, Msn, mt-Atp6, mt-Nd5, Mtx1, Myl9, Mylpf, Naa38, Naca, Nav1, Ncbp2, Ndufa11, Ndufa13,
Ndufa2, Ndufa3, Ndufa5, Ndufb7, Ndufs4, Ndufs6, Ndufs8, Ndufv2, Nme1, Nmnat1, Nomo1, Nsun2, Nucleolin, Nudc, P4ha3, Pam16, Pbdc1, Pdap1, Pdrg1, Pdzd11, Pemt, Pgk1, Plekhj1, Pls3, Pole3,
Polr2f, Polr2k, Pomp, Ppp1ca, Pramel4, Prl2c3, Prpf39, Psmc1, Psmc3, Pum3, Qsox1, Rab1b, Rabggta, Rad9b, Ranbp1, Rangrf, Rcn1, Rcn2, Rex1bd, Rfc2, Rpl11, Rpl30, Rpl35a, Rpl36-ps12, Rpl39l,
Rpn2, Sarnp, Serpinb6a, Serpinf1, Skp1, Slc1a7, Slc25a39, Slc35d2, Slc38a4, Smarca2, Smo, Snapc5, Snrnp25, Snrpd2, Sptssa, Ssr4, Stip1, Stt3a, Sucla2, Sumo1, Taf15, Tagln2, Tceal9, Thyn1, Timm13,
Timm50, Tle2, Tle5, Tmco1, Tmem123, Tmem183a, Tnpo1, Tpm2, Trir, Tspan33, Tyms, U90926, Ufc1, Ugp2, Uqcc2, Uqcr11, Uqcrb, Vamp3, Vopp1, Vps25, Xlr, Zdhhc2, Zfp593os, Znhit1

Down-regulated or lower (250):
2310057M21Rik, 9930012K11Rik, Abtb2, Adamts1, Adm, Adnp2, Adora2b, Afg2a, Ajuba, Amotl2, Angptl4, Ankrd1, Arrdc3, Bnc1, Banp, Bbc3, Bbs10, Bcl3, Bcl6, Bdnf, Bhlhe40, Bicral, Brd2, Brf2, Btg1,
Btg2, Camsap1, Cbll1, Cbx4, Cbx8, Ccl2, Ccl7, Ccn1, Ccn2, Ccnl1, Cdc25a, Cdc42ep1, Cdc42ep2, Cdc42ep3, Cdkn1a, Cebpg, Chac1, Champ1, Chd2, Cited2, Clk1, Cmtr2, Cnot4, Cog3, Coil,
Ctu1, Cyth1, Dcp1a, Ddit4, Dlx2, Dusp1, Dusp10, Dusp5, Dusp6, Edn1, Efnb2, Egr1, Enc1, Epha4, Ephb3, Errfi1, F10, F3, Fam110a, Fam193a, Fam43a, Fancf, Fbxl5, Fbxo30, Fbxo5,
Fbxw7, Fem1c, Filip1l, Fosl1, Fosl2, Foxc1, Foxc2, Foxs1, Gadd45a, Gadd45b, Gadd45g, Gata2, Gata4, Gdnf, Gdpgp1, Gfod2, Gm9726, H2ac23, Hapstr1, Hbegf, Hes1, Hexim1, Hic1, Hmgcr, Hmgxb4,
Hps6, Id1, Ier2, Ier3, Ier5, Ier5l, Irak2, Irf1, Irf2bp2, Irf2bpl, Irs2, Jun, Junb, Kbtbd2, Kif1b, Klf10, Klf2, Klf3, Klf4, Klf6, Klhl25, Kmt2e, Lats2, Ldlr, Lipt1,
Mafk, Mapk7, Med18, Medag, Midn, Mn1, Nedd9, Nfkbia, Ngf, Myc, Nrg1, Nuak2, Oser1, Osr1, Otud1, Pde4b, Pde4d, Pelo, Phf13, Phlda1, Pim1, Pim3, Plekhf1, Plekhf2, Plekho2,
Plk2, Pnrc1, Ppp1r10, Ppp1r15a, Ppp1r15b, Pramel12, Prr12, Ptger4, Ptgs2, Rab3a, Rab40c, Rbbp6, Rgma, Rgmb, Rgs2, Rgs3, Rhob, Rnd3, Zfp36, Rpp38, Rusc2, Sde2, Sema4b, Sertad1, Sertad3,
Sertad4, Sesn2, Sgk1, Sh3bp2, Siah1a, Siah2, Six1, Slc25a25, Slc35c1, Smad7, Smcr8, Smg8, Snai1, Snip1, Socs1, Socs3, Socs6, Sox9, Spata2, Spry1, Spry3, Spsb1, Stard13, Stil, Stk40,
Taf6, Tbp, Tiam2, Ticam1, Tiparp, Tnfrsf1b, Tob2, Topors, Traf4, Traf5, Trib1, Trib2, Trmt10c, Ubc, Usp42, Uspl1, Vasn, Vegfa, Zbtb24, Zc3h10, Zcchc3, Zfp12, Zfp217, Zfp24, Zfp27,
Zfp281, Zfp282, Zfp36l1, Zfp36l2, Zfp383, Zfp407, Zfp503, Zfp507, Zfp574, Zfp623, Zfp689, Zfp703, Zfp719, Zfp746, Zfp747, Zfp747l1, Zfp768, Zfp790, Zfp830, Zscan20, Zscan21, Zscan22, Zswim3, Zswim6, Zxdc

Gene list: Utr-Isoform Choice Influences Stability GSE44698 1
Study: GSE44698
